# MAGT1

Organism: Homo sapiens
Source: Harmonizome dataset LINCS L1000 CMAP CRISPR Knockout Consensus Signatures
Set type: gene perturbation
Association: gene-gene associations by differential expression of gene A following perturbation of gene B
Measurement: gene expression by L1000 assay

magnesium transporter 1. This gene encodes a magnesium cation transporter protein that localizes to the cell membrane. This protein also associates with N-oligosaccharyl transferase and therefore may have a role in N-glycosylation. Mutations in this gene cause mental retardation X-linked type 95 (MRX95). This gene may have multiple in-frame translation initiation sites, one of which would encode a shorter protein with an N-terminus containing a signal peptide at amino acids 1-29. [provided by RefSeq, Jan 2010] (NCBI Entrez Gene Database, 84061)

Increased expression (250):
METRN, ARID4A, FIS1, NVL, SPRED2, SFRP4, TMSB15A, BPHL, SSBP2, LAMP5, WDR7, PEG3, ZDHHC6, CRIP1, LPXN, PDLIM3, SHTN1, ENPP1, SMC1A, THBS1, THBS4, BEX1, ACOX2, CLDN4, ASPN,
MBL2, PTGES, ID4, ALDH1A3, SELENOW, TOX3, CLEC11A, CPVL, PBX3, TCEAL2, ESRP1, CRLF1, SDC2, TSPAN1, IFI6, PTP4A2, SLC39A8, SCGB2A1, ZBTB18, SCAMP1, CD52, EPCAM, MSLN, DEGS1, NDRG2,
IFIT1, SERPINF1, NFATC3, ESR1, RAB23, GPR183, DNAJC12, REEP1, TXNL1, MRPS33, INHBA, TUBB2B, KLF9, GPX1, SCG5, EIF1AX, KLHL23, TREM1, SORBS2, PHLDA2, DCN, C3orf52, GNA14, UBQLN2, NAT1,
PRDX2, SRPX2, PADI2, OPHN1, CDH3, KCTD12, STXBP2, CCND1, LIMCH1, TAGLN2, COL10A1, FXYD6, DACH1, NR1D2, RGS10, XIC, PLAAT4, CYP39A1, TSPYL5, LRRC15, DCLK1, NKX2-1, FNBP1, MFAP2, PLGRKT,
SNHG32, SERPINA3, ARHGAP29, SCD5, EIF5A, NCAM1, GPX4, SPON1, ECM2, CILP, RAB25, AP1S1, NUDT11, ISG15, ASCL1, C7, BPIFA1, CEP15, SLC44A4, PLAUR, PDP1, BZW1, HNMT, AUTS2, PRKDC,
TMEM47, SLC5A6, AZGP1, NEBL, FBP1, COLEC12, GSTO1, LCP1, RAMP1, ZNF423, CDS1, SYBU, EGR3, RUFY3, GAMT, CNIH4, HSD17B6, MAGT1, OLFM1, CLDND1, ISLR, CNTNAP2, HNRNPL, IRX5, ANXA6,
PLIN2, CD1E, PECR, PJA2, SSR3, SULF1, CLDN3, WFDC2, GGCT, BSPRY, GFPT2, ARL6IP5, SELL, CLDN7, KLHL27, ANOS1, BST2, ATP1A2, DPYSL2, NUTF2, NUBPL, CD14, RMI1, AK1, SPIN1,
BHLHE41, CYBA, ALDH7A1, CRABP2, PKIA, ALOX5AP, EXOC5, DACT1, CLDN8, TSC22D1, MGP, ZBED8, ATP2C2, PRRG4, MXRA8, LUM, EPHX1, TMOD1, SELENOT, PLEKHB1, SLC1A1, EXPH5, ADH1B, SLC4A4, PRKACB,
CEL, NME5, RFK, GATC, ENDOD1, TMEM38B, RETREG1, CDH1, FBXO28, ARL3, CRIP2, TPGS2, KCND3, SUCLG2, NQO2, COX7A1, FA2H, PMP2, GAS1, P4HA1, AZIN1, RAP2A, SAMHD1, ACYP2, LAPTM5,
FRS2, KLF6, ITGA4, SMAD2, SLC27A5, ASRGL1, DOCK4, LSM2, MLPH, ARHGDIB, KHDRBS3, ADD3, HOXC6, ITGB2, MPPED2, KRT7, CYB5R2, PAK1, ADK, SLC43A3, RPRD1A, SOX11, SLIT2, KRCC1, LYN

Decreased expression (249):
MAGEA3 KRT14 EIF1AY CHAC1 AKR1B10 HS2ST1 MAGEA12 KDM5D ALDH1A1 SLC6A8 MTCL1 PRAME KRT17 KRT5 KRT6A CAV1 SYNGR3 SPRR2B CRCT1 REG1A RPS4Y1 KRT16 P3H2 PI3 ECM1
S100A8 ABCC1 MGAM TRIM29 POU2AF1 CRYBG1 AKR1C3 CLTB TM4SF1 S100A9 PIP5K1B C1QB OSBPL10 KLK11 CASP10 PKP1 SPRR1B CHIC2 CD40 AIM2 YBX3 PLBD1 TIMM22 G6PD LAMC1
SERPINB2 DDX3Y MAGEA1 HIP1R SIK1 SPRR1A PERP AKAP8 NMU TP63 DSG3 RABEP2 VSNL1 PDGFD TUFT1 PLVAP SPINK5 VNN1 SPATA20 KRT6B S100A7 GNG11 SLC2A1 GMPR CSTA
CLCA2 MBOAT2 CD38 PIEZO1 PRSS3 DEFA5 IL1R2 ZNF512B MAGEA4 XCL1 SULT1C2 TFPI TYRP1 VCAM1 SSX1 MINK1 KRT1 HCRT SERPINB5 SMPDL3A SOCS1 CRISP3 JCHAIN ASNS IDO1
FZD5 PLXNA1 KLK10 SLC2A5 NRCAM FGFBP1 CRNN LPAR6 ZNF395 CD320 SLCO4C1 REXO2 FABP5 VWF ARHGEF12 IFI16 BTBD3 UCKL1 AKR1C1 STC2 TAX1BP3 HMGCS1 PSCA SLC39A14 PRSS21
KCNJ16 PPP1R3C FADS3 SLPI CSGALNACT1 CPA3 DROSHA CAV2 GTPBP1 SLC47A1 MT1G HMGCS2 MT2A TGM1 ANXA3 CLEC2B TGFBI PKD2 GJA1 ALOX12 SLC22A5 GDPD3 GPNMB TGM3 MET
SPRR3 DKK1 PIK3CD PNOC SLC7A1 HEBP2 KRT15 FAM193B RAPGEF2 BMP2 ARNT2 JUP EXT1 FSD1 MT1H CADM1 TGFA NR1H4 ANPEP S100A12 IVL SEC14L1 DNAJC13 SLC7A5 MARCHF8
POSTN PRF1 SLC16A1 NPTX1 BRCA1 NNMT USP9Y CDH13 DIPK1A ACTG2 BICC1 AKR1C2 TAP1 SEMA3F TGFB1 COMT MT1HL1 TMPRSS11E FGG KYNU DVL2 CD19 DAB2 FABP4 DGAT1
DCAF8 P2RY14 MT1X CDC20 KLK5 HLTF STAB1 LYPD3 STK32B SDHAP1 SERPINB3 REV3L C1QA PLCB1 UBE2Q1 AQP3 TYMS CALML3 S100A11 GBA3 GALNT14 CCL18 BTG1 IL18RAP NUSAP1
CREB3L2 TUG1 APOB GIPC2 SHC1 HLA-F CALB1 FOXG1 HOXB7 GZMA HSPA1A ALDH3A1 ZNF750 BTF3P11 FGFR3 L1CAM MMP1 HSPA2 KLHDC2 IGFBP4 MMP7 GSDMB TARS1 UBE2G1

Link: https://ncbi.nlm.nih.gov/gene/84061
